Set: SNX10
Species: Homo sapiens
Database: Harmonizome dataset LINCS L1000 CMAP CRISPR Knockout Consensus Signatures
Description: sorting nexin 10. This gene encodes a member of the sorting nexin family. Members of this family contain a phox (PX) domain, which is a phosphoinositide binding domain, and are involved in intracellular trafficking. This protein does not contain a coiled coil region, like some family members. This gene may play a role in regulating endosome homeostasis. Alternative splicing results in multiple transcript variants. [provided by RefSeq, Dec 2010] (NCBI Entrez Gene Database, 29887)
Link: https://ncbi.nlm.nih.gov/gene/29887
Set type: gene perturbation
Association: gene-gene associations by differential expression of gene A following perturbation of gene B
Measurement: gene expression by L1000 assay

Increased expression (249):
CNOT4 MYBPC1 AMDHD2 USP7 TFAP2C CA2 SLC7A11 INSR TFF1 ISG20 CXCL8 TPM2 GAB2 SPTBN1 HERC5 HSPA8 HSPA4L TRIM22 MSX1 ANO1 CCN2 MBD1 PCSK5 MAGEA3 SERPINB4
LY96 JMJD6 CRK POPDC3 GUCY2C ADGRG2 TTN OXTR SIRT3 RAB11FIP1 BCAT1 HSPD1 SERPINB3 PXDN IL15 BST2 IFI16 RUNX3 SERPINB9 ZC3HAV1 MVP MX1 SYT1 SYNM ACTA1
MYL2 RBMS1 IFIT3 NAT1 MUC5B CARMIL1 F2RL1 SERPINB8 IFI44L ZBTB35 PODXL HOMER1 UBE2H PFKFB3 MYOF KLF6 RSL1D1 DZIP1 TNFSF10 AKR1B10 GREB1 MTUS1 GBP2 MRPL18 MXI1
MAGED2 ZDHHC6 CD99 NLGN4X TFPI STC1 RAPGEF2 CASK SLC12A2 STOM BHLHE41 KLHL41 MAGEA12 PAPSS2 TPM3 SLN ELL2 MAGEA1 DRC9 IL6ST ATP6V1C1 AKAP12 TFF3 TAOK3 HSP90AA1
RBM47 MDM2 CSRP3 KRT81 RESF1 YBX3 WNT5A NES TFF2 MCL1 EIF1AY HSPH1 CYP3A5 TAX1BP1 SERPINA5 CD55 TNNC1 PRPS2 IFI44 CASP7 ENPP2 SEC14L1 UBR5 HEATR1 UBE2B
AIM2 PMAIP1 MYOT AFF1 MAPRE1 ABCG2 EZR TMEM135 STK17A RBM39 DNAJA1 ACOX2 MED6 EIF2S3 MDK GDE1 ARFGEF1 RREB1 SLC39A14 TANK SULT1A1 RELB NAPG IL15RA MRPS28
SLC67A1 TSPAN8 HMOX1 LRRFIP1 CCNG1 MYL1 CDKN1A ASXL2 TM4SF1 AKAP17A SMPX TACC1 GABPB1 PRKCD ABHD4 PLP1 EXOC5 CD40 PUF60 RABGGTB KDM3A WDR1 CSNK1A1 MKRN1 IL1R2
TNFSF4 UBE2I ANGPT2 TNNT1 PSMC3 DAXX EEF1A2 PRSS12 FEM1C TIGAR SOX4 DRAM1 SNAPC1 ARL14 ID2 CDIPT BIRC3 HSPA1A BEX3 SSPN GATA4 PAPPA MYOZ2 PBK DHRS2
POLR3G BPGM AHNAK AGPS FOXL2 CTR9 RASSF2 NOLC1 ATP1A1 LY6D FOXF1 CALCRL CDH12 CD59 SCP2 MX2 C8orf33 LDLR KCNN3 SAMD9 SP140L MDFIC MYH2 VAMP5 DAPK1
GCNT3 CXCL5 COL5A1 SHCBP1 APOA1 FAM222B SLC9D1 SLPI GOLM1 PMEPA1 MYOM2 NCOA3 NCOA6 DCP1A TAB2 SHC1 SOX17 H3-3B ETS2 ZNF200 ZNF263 IGF1R SP100 NUDT9

Decreased expression (249):
GNAS, PCP4, IPO13, HOPX, GPX3, CXCL14, HTRA1, CD9, TFPI2, DEGS1, BASP1, ZIC1, FASN, SERPINI1, TACSTD2, DACH1, RAPSN, TPSAB1, RNASE6, NFATC3, MAOA, S100A8, SFN, ABCA2, TMEM158,
SPINK2, TXNDC9, RTN1, LCN2, CDH1, NMU, AKR1C2, JAG1, RNF167, VTCN1, THBS2, ADGRF5, KCNJ16, FST, ST18, FADS1, S100A2, SPOCK1, CHEK2, AMH, DYNLL1, CYP1B1, EXPH5, PTK2B, LPAR1,
DNASE1L3, ID1, CDC7, PLS3, SCD, QPCT, MTARC1, BGN, POMZP3, PDGFRA, PDGFC, ADK, ZBTB20, MB, CDH3, KLF11, KCND3, SLC25A1, SQLE, RAD23B, DDAH1, CENPU, GRIA2, ECM1, EPB41L4B,
CLDN3, HMGCS1, CLC, TM7SF2, ASPN, AHR, G6PD, FLRT3, KRT5, PRKCZ, MAF, ZNF395, LIMCH1, KRT7, EPCAM, ZFP36L1, GALNT3, ADH1B, ARHGAP29, KLRB1, PLN, GINS1, MAP7, PFKL, CST6,
CCNB2, SCG5, NVL, TARDBP, RIN2, PDE4D, OLFM4, SH3BGRL3, CHKB, KRT19, CDC45, SLC37A4, AQP3, CD320, TMEM165, APOBEC3B, SDC1, PPM1H, KCNS3, SLC3A1, ZSCAN18, GCHFR, CYP51A1, SLC27A2, PLPPR1,
GUCY1A1, ARHGEF40, CCNI, PTPRD, UCHL3, MYCL, RNF130, KRT17, DCN, EML3, JCHAIN, ABCC5, ESRP2, NAV2, ABHD6, CLIC3, CROCCP2, MICAL2, MCM6, NUP210, CPB1, AKR1C1, SORT1, SLC38A10, SPARC,
SMYD3, CDCP1, SEMA3C, ATP5F1E, ZNF329, ACO1, NOX4, PKM, ANGPT1, PLEKHB1, WFDC1, METTL5, SYNGR3, HIRA, RRBP1, NETO2, ELOVL6, NDRG2, COL9A2, LSM5, ABCA8, SLC5A6, ARRB2, TAGLN3, GGCT,
CLEC3B, RNASE3, ZNF544, VAV3, PDIA3, ZNF606, PKP1, FEZ1, TECR, SV2A, ZWINT, GNG10, LTF, NUAK1, CTSK, CYP1A2, RCAN2, FCER1A, CD36, DEK, SEMA5A, GGH, CAMP, XYLT1, PFN2,
DNAJC12, HDAC9, ABHD17A, RASL11B, SYT11, CCN5, UBA2, MCOLN1, DVL1, GPSM2, MBL2, RTN3, ANO10, PRUNE2, PRKACB, TJP2, DCXR, FCGR2B, PRAME, CRYL1, SLCO1B3, FGL2, THBS1, ITGA2B, DDX39A,
LSM2, TLN1, ANXA1, CD84, KANK1, MMP7, AOX1, PRDX2, RXRA, G3BP1, ERVMER34-1, MAZ, PSRC1, GNA15, EVI5, COX5A, TSPO, ALDH3A2, EFHD2, NEFH, RHOBTB3, ADGRG6, RNF43, CIT
